Organism: Homo sapiens
Source: Enrichr library LINCS L1000 Chem Pert
Set type: genes differentially expressed after treatment with a drug or compound
Resource: https://clue.io/

Up-regulated or higher (35):
DMP1, HUS1, ZNF586, PHGDH, DVL1, NREP, ARHGDIA, BSPRY, SMARCA4, EML3, MYLK, AKAP8L, CENPC, DICER1, VPS26C, TMEM258, NOTCH1, CAPRIN1, ZNF821, OAS1, RETREG2, HSP90B1, COCH, KLHL21, HSPH1,
ZNF83, CASC3, DPF2, IGHM, FNBP1, ABHD6, AURKA, ITGB5, HFE, MELK

Down-regulated or lower (18):
MMP1 DSP FXR1 CHML DYNC1LI2 CDC14B CMA1 OGFOD3 GAD2 APMAP EIF3M ADRA1A PPP1R15A ELK4 CAMLG IFNA2 MLNR RNMT

Gene list: CPC006 VCAP 6H-BRD-K37865504-10.0
